Organism: Homo sapiens
Source: Harmonizome dataset LINCS L1000 CMAP CRISPR Knockout Consensus Signatures
Set type: gene perturbation
Association: gene-gene associations by differential expression of gene A following perturbation of gene B
Measurement: gene expression by L1000 assay

Increased expression (250):
XIC, SMC1A, AKAP8, ADIRF, GNAS, CXCL14, SPINK1, TIMP3, CASP10, GOLGA8A, MECOM, CLEC2B, FABP4, LSM5, PAN2, HOXC6, KDM6A, GNG11, RGS5, FN1, SEMA6A, DNAJA3, MTUS1, DAPK1, AHR,
DDX3X, FRZB, EIF2S3, FHL1, MN1, THBS1, PTGIS, VWF, TSPAN13, MXRA5, COLEC12, ACKR3, GRK5, DKK3, SLCO4A1, DKK1, COMP, SCD, MYRF, ADGRF5, PUDP, COL10A1, EGFL6, ITGA6, PCMTD2,
S100A10, ITPR3, WSB1, HSD17B2, MSX1, AGR2, MSANTD2, DYNLL1, PKD1P1, COL6A3, PNN, HOXD1, ID1, SYT1, PLCB1, MERTK, LIMCH1, TFPI2, ZDHHC11, GPC3, MYH11, CD93, CCNL2, RPS6KA5, ARFGEF2,
CEACAM6, TBX3, VPS28, MYO1B, NEAT1, PNISR, ATP2A2, CDH5, PLAAT3, SCGB2A2, FAM120A, DOCK9, LIMS1, IL13RA2, SLC38A2, HNRNPA3, RAMP1, CALD1, ZMIZ1, ADGRG6, PLLP, ZNF160, PFDN4, PRRC2C, HNRNPDL,
FBXW12, DMBT1, NBPF10, ATP9A, ATP8B1, RET, ZNF423, NEMP1, HSPA1A, ISG15, MT1M, ANGPT2, HIC2, GUSBP3, ATP1B3, NPIPA1, ARGLU1, HSPG2, ANXA5, TFF1, SLCO3A1, CASP2, MX2, FUBP1, LONP2,
LMO2, ENPP1, MFAP4, PRDX2, MTR, RSRP1, CD40, TFDP1, RPS27L, NOTCH2NLA, COL5A2, TGFBR2, SST, CPE, REG1A, GALNT6, GSN, ZNF721, THBS4, PSMA7, STX3, NNMT, SRSF10, PDLIM5, RBM26,
SEPTIN2, EMCN, SNAP23, MYBPC1, PSCA, CADM1, RNASE1, SAMD4A, SLC2A10, REG3A, PLN, NKTR, SOX17, CSAD, HSPB8, FSTL1, SMARCC2, ID2, GYG2, CDH11, TXN, ZBTB35, GOLGA8H, UBA1, NECTIN3,
EPAS1, IL6ST, PILRB, DGKD, FOXF2, BCAT1, ATP6V1G1, LAMC1, CAVIN2, ZNF638, NDUFA6, COX7B, PDE10A, FGFR1, LRP8, DDR2, POSTN, CALCRL, FUT8, LOXL2, DHRS2, FLT1, C1QTNF3, ADGRL4, CFD,
REV1, RASA4, PPARG, COL11A1, PTPRM, SASH1, DEFA5, AKAP12, MMP2, TIE1, ASPN, TNS3, EIF1AX, ANKRD10, CBX1, ZEB1, SNRPG, CEACAM5, UTRN, ANXA10, PFKL, LOX, PIEZO2, ADAM10, HNRNPA2B1,
SPOCK1, RYR1, FNBP4, APOA1, DDX17, C2CD5, ANXA4, MEIS2, PEX2, FZD10, CTSE, SLC20A1, IGF2BP3, TCF12, LAMA5, LGR5, WDR6, FBLN1, DCHS1, DNMT3A, TPPP3, TTR, PELI1, EDNRA, KDR

Decreased expression (250):
RPS4Y1 LTF EIF1AY KDM5D SERPINE2 RRAGA SSBP2 PUF60 S100A8 DDX3Y TUBB2A ALOX5AP WDR7 DSP PHLDA2 CA12 CSTA CDH1 RNF167 S100A9 MMP9 ATP6V1D CHI3L1 SLC4A1 CD59
GCLC ARG1 XPO7 CHI3L2 GABRP PLBD1 PDZK1IP1 IGFBP2 KRT15 USP9Y IL2RG ALAS2 S100A7 APMAP ZNF274 SELENBP1 TNFAIP3 CCL5 CAPG SFRP1 AHSP PADI2 ID4 CYP1B1 LCK
CD37 IL7R G6PD CLU AZGP1 COBL AUTS2 RTN1 AGPAT1 KLRB1 RUBCNL KRT1 KRT16 BPGM CST7 CHKB CX3CR1 TLK2 SASH3 CXCL13 STAT3 LCN2 GAPDH SNCA EREG
MMP8 TRPS1 PLGRKT GRIA2 ARRB2 ADAT1 TMEM158 LYRM4 ODC1 IL2RB AKR1B10 NEBL BLVRB PRF1 AMPD3 KRT6B ZSCAN18 CD81 BLNK SLC2A1 H2AX TNFRSF12A BBOX1 ANKRD13C-DT VLDLR
MT1X CETN2 ALDH5A1 KRT6A RASGRP1 DRC9 TMCC2 CDH3 KYNU NIBAN1 HBD CSRP3 CCL19 PI3 METRN EPB42 ATP6V0D1 FAM50B CD2 RNASE6 FJX1 CWH43 FCMR ETHE1 KRT14
GYPC VEGFA TACSTD2 RELB CD27 ZNF91 CORO1A CXCR4 GLRX5 UBE2L6 TOM1L1 CD84 GCLM UGP2 CDK14 PAK1 CD3E DDX11 SLPI CPM CKAP4 APOBEC3B TNIP1 IRF6 RRAS
TTTY15 DIPK1A CLEC7A PRKCQ SEC13 EPHX1 LSP1 CD3D TUBA1A CTSD CIAO3 FMO4 TAPBP FGGY SPART CAPNS1 RPA2 LTA4H BCL11A CYBRD1 BPI ERCC1 RIOK3 WWOX DENND2B
GCA SELL TMEM45A ASNS MLF1 CTSW GPR183 HTRA1 CDC20 ZNF226 PCSK1N LAPTM5 GZMK DMTN PYGB HOPX NDRG2 PTP4A1 DIRAS3 F12 FCER1A FECH KRT7 HLA-DQA1 SOCS2
FCN1 TBC1D31 CCNB1IP1 WDR41 SNX6 SERP1 GDI2 SRD5A1 CLEC11A SESN1 RRS1 PSMB9 ATP6V0E2 EIF6 PBXIP1 AK4 KLF6 KRT23 TIMP4 CRLF1 TP53I3 LITAF LCP2 QPCT OAT
PPME1 BSG ERMP1 ITGAM CYP27B1 MBOAT2 SLC46A3 LBH DSE ZNF277 CD177 GPM6B LGALS9 ELF5 PROM1 SDHAF1 SELENOP SND1 KLHDC8A DDAH2 PTHLH EIF2AK2 SQOR UGT2B28 SATB2

Gene set: PRPF38B
pre-mRNA processing factor 38B.  (NCBI Entrez Gene Database, 55119)
Link: https://ncbi.nlm.nih.gov/gene/55119
